Set: Idoxuridine_NCI-H661
Species: Homo sapiens
Database: Harmonizome dataset Tahoe Therapeutics Tahoe 100M Perturbation Atlas
Description: Idoxuridine perturbation in NCI-H661 cell line (Tahoe Therapeutics)
Set type: drug perturbation
Association: gene-drug perturbation associations by differential expression of gene following drug perturbation
Measurement: gene expression by RNA-seq

Increased expression (100):
- HNRNPA2B1 (heterogeneous nuclear ribonucleoprotein A2/B1)
- TOP2A (DNA topoisomerase II alpha)
- HSP90AB1 (heat shock protein 90 alpha family class B member 1)
- ADGRL2 (adhesion G protein-coupled receptor L2)
- HSP90B1 (heat shock protein 90 beta family member 1)
- ERBB4 (erb-b2 receptor tyrosine kinase 4)
- COL11A1 (collagen type XI alpha 1 chain)
- NPM1 (nucleophosmin 1)
- ITGAV (integrin subunit alpha V)
- PABPC1 (poly(A) binding protein cytoplasmic 1)
- VIM (vimentin)
- IMMP2L (inner mitochondrial membrane peptidase subunit 2)
- NUCKS1 (nuclear casein kinase and cyclin dependent kinase substrate 1)
- ADGRV1 (adhesion G protein-coupled receptor V1)
- AHNAK (AHNAK nucleoprotein)
- UACA (uveal autoantigen with coiled-coil domains and ankyrin repeats)
- MKI67 (marker of proliferation Ki-67)
- CCT5 (chaperonin containing TCP1 subunit 5)
- APP (amyloid beta precursor protein)
- THBS1 (thrombospondin 1)
- DST (dystonin)
- FNDC3B (fibronectin type III domain containing 3B)
- CDH6 (cadherin 6)
- COL5A2 (collagen type V alpha 2 chain)
- RERE (arginine-glutamic acid dipeptide repeats)
- COL1A2 (collagen type I alpha 2 chain)
- ARL6IP1 (ARL6 interacting reticulophagy regulator 1)
- RAD21 (RAD21 cohesin complex component)
- MACF1 (microtubule actin crosslinking factor 1)
- NFKBIA (NFKB inhibitor alpha)
- LDHA (lactate dehydrogenase A)
- YWHAE (tyrosine 3-monooxygenase/tryptophan 5-monooxygenase activation protein epsilon)
- HNRNPU (heterogeneous nuclear ribonucleoprotein U)
- CKAP5 (cytoskeleton associated protein 5)
- PRKDC (protein kinase, DNA-activated, catalytic subunit)
- CALR (calreticulin)
- HSPA5 (heat shock protein family A (Hsp70) member 5)
- ANXA1 (annexin A1)
- COL3A1 (collagen type III alpha 1 chain)
- HMGB2 (high mobility group box 2)
- ADGRG6 (adhesion G protein-coupled receptor G6)
- YWHAZ (tyrosine 3-monooxygenase/tryptophan 5-monooxygenase activation protein zeta)
- CAP1 (cyclase associated actin cytoskeleton regulatory protein 1)
- HNRNPA3 (heterogeneous nuclear ribonucleoprotein A3)
- KPNA2 (karyopherin subunit alpha 2)
- DNAJC5 (DnaJ heat shock protein family (Hsp40) member C5)
- TMSB4X (thymosin beta 4 X-linked)
- SEMA3C (semaphorin 3C)
- EMP1 (epithelial membrane protein 1)
- TPX2 (TPX2 microtubule nucleation factor)
- ACTG1 (actin gamma 1)
- YES1 (YES proto-oncogene 1, Src family tyrosine kinase)
- BIRC6 (baculoviral IAP repeat containing 6)
- BZW1 (basic leucine zipper and W2 domains 1)
- ATAD2 (ATPase family AAA domain containing 2)
- SEMA3A (semaphorin 3A)
- SFPQ (splicing factor proline and glutamine rich)
- TEX11 (testis expressed 11)
- RPL4 (ribosomal protein L4)
- MYH9 (myosin heavy chain 9)
- EIF4G2 (eukaryotic translation initiation factor 4 gamma 2)
- CKAP2 (cytoskeleton associated protein 2)
- KDM3A (lysine demethylase 3A)
- LAMC1 (laminin subunit gamma 1)
- CANX (calnexin)
- CDK6 (cyclin dependent kinase 6)
- SET (SET nuclear proto-oncogene)
- TPM3 (tropomyosin 3)
- GPC3 (glypican 3)
- SYNCRIP (synaptotagmin binding cytoplasmic RNA interacting protein)
- ANXA2 (annexin A2)
- HNRNPH3 (heterogeneous nuclear ribonucleoprotein H3)
- PCDH9 (protocadherin 9)
- ENO1 (enolase 1)
- ITGB1 (integrin subunit beta 1)
- MYL6 (myosin light chain 6)
- LYPLA1 (lysophospholipase 1)
- CALU (calumenin)
- TAF1D (TATA-box binding protein associated factor, RNA polymerase I subunit D)
- HSPD1 (heat shock protein family D (Hsp60) member 1)
- UTRN (utrophin)
- EIF3A (eukaryotic translation initiation factor 3 subunit A)
- PCBP2 (poly(rC) binding protein 2)
- ANP32A (acidic nuclear phosphoprotein 32 family member A)
- PDGFC (platelet derived growth factor C)
- CSDE1 (cold shock domain containing E1)
- HNRNPR (heterogeneous nuclear ribonucleoprotein R)
- HSPA9 (heat shock protein family A (Hsp70) member 9)
- XPO1 (exportin 1)
- AP3B1 (adaptor related protein complex 3 subunit beta 1)
- ST13 (ST13 Hsp70 interacting protein)
- UBR4 (ubiquitin protein ligase E3 component n-recognin 4)
- PEG10 (paternally expressed 10)
- TXNRD1 (thioredoxin reductase 1)
- KIF4A (kinesin family member 4A)
- NUSAP1 (nucleolar and spindle associated protein 1)
- MYOF (myoferlin)
- CALM3 (calmodulin 3)
- HP1BP3 (heterochromatin protein 1 binding protein 3)
- ABCA1 (ATP binding cassette subfamily A member 1)

Decreased expression (100):
- GAPDH (glyceraldehyde-3-phosphate dehydrogenase)
- TSC22D2 (TSC22 domain family member 2)
- RPS6 (ribosomal protein S6)
- WSB1 (WD repeat and SOCS box containing 1)
- PFN1 (profilin 1)
- TMSB10 (thymosin beta 10)
- CDH10 (cadherin 10)
- RPL11 (ribosomal protein L11)
- RPLP1 (ribosomal protein lateral stalk subunit P1)
- RPS21 (ribosomal protein S21)
- GNAS (GNAS complex locus)
- RPS3 (ribosomal protein S3)
- LRRC4C (leucine rich repeat containing 4C)
- ADNP (activity dependent neuroprotector homeobox)
- RPS8 (ribosomal protein S8)
- RPS23 (ribosomal protein S23)
- RAB7A (RAB7A, member RAS oncogene family)
- RPL28 (ribosomal protein L28)
- PRTG (protogenin)
- GALNTL6 (polypeptide N-acetylgalactosaminyltransferase like 6)
- BMPR2 (bone morphogenetic protein receptor type 2)
- FNDC3A (fibronectin type III domain containing 3A)
- HS3ST5 (heparan sulfate-glucosamine 3-sulfotransferase 5)
- RACK1 (receptor for activated C kinase 1)
- EIF1 (eukaryotic translation initiation factor 1)
- PHIP (PHIP subunit of CUL4-Ring ligase complex)
- RPS19 (ribosomal protein S19)
- RCC1 (regulator of chromosome condensation 1)
- WASF2 (WASP family member 2)
- JMJD1C (jumonji domain containing 1C)
- MED13 (mediator complex subunit 13)
- RPS13 (ribosomal protein S13)
- PRR16 (proline rich 16)
- MEIS2 (Meis homeobox 2)
- CITED2 (Cbp/p300 interacting transactivator with ED-rich tail 2)
- SYT1 (synaptotagmin 1)
- MBD5 (methyl-CpG binding domain protein 5)
- FIGN (fidgetin, microtubule severing factor)
- MYL12B (myosin light chain 12B)
- S100A10 (S100 calcium binding protein A10)
- RPLP2 (ribosomal protein lateral stalk subunit P2)
- PDK3 (pyruvate dehydrogenase kinase 3)
- MDK (midkine)
- RPL12 (ribosomal protein L12)
- P4HB (prolyl 4-hydroxylase subunit beta)
- UQCRB (ubiquinol-cytochrome c reductase binding protein)
- RPL19 (ribosomal protein L19)
- NR3C1 (nuclear receptor subfamily 3 group C member 1)
- DSTN (destrin, actin depolymerizing factor)
- PPDPF (pancreatic progenitor cell differentiation and proliferation factor)
- RASAL2 (RAS protein activator like 2)
- TNRC6B (trinucleotide repeat containing adaptor 6B)
- RPS17 (ribosomal protein S17)
- NFIA (nuclear factor I A)
- VDAC1 (voltage dependent anion channel 1)
- HBS1L (HBS1 like translational GTPase)
- EPB41L5 (erythrocyte membrane protein band 4.1 like 5)
- RPL34 (ribosomal protein L34)
- RPL35A (ribosomal protein L35a)
- ASXL2 (ASXL transcriptional regulator 2)
- RPL10A (ribosomal protein L10a)
- RPS4X (ribosomal protein S4 X-linked)
- NPR2 (natriuretic peptide receptor 2)
- LOC112694756 (uncharaterized LOC112694756)
- PAN3 (poly(A) specific ribonuclease subunit PAN3)
- EIF2S3 (eukaryotic translation initiation factor 2 subunit gamma)
- RPAP3 (RNA polymerase II associated protein 3)
- TUT4 (terminal uridylyl transferase 4)
- PDE3A (phosphodiesterase 3A)
- SNX3 (sorting nexin 3)
- RAPGEF2 (Rap guanine nucleotide exchange factor 2)
- RPL32 (ribosomal protein L32)
- SEC22A (SEC22 homolog A, vesicle trafficking protein)
- FTL (ferritin light chain)
- ZNF217 (zinc finger protein 217)
- EAPP (E2F associated phosphoprotein)
- HCN1 (hyperpolarization activated cyclic nucleotide gated potassium channel 1)
- RPL9 (ribosomal protein L9)
- MEF2A (myocyte enhancer factor 2A)
- MED12L (mediator complex subunit 12L)
- ADM (adrenomedullin)
- MAP1LC3B (microtubule associated protein 1 light chain 3 beta)
- NFAT5 (nuclear factor of activated T cells 5)
- SLC39A9 (solute carrier family 39 member 9)
- IRF2BP2 (interferon regulatory factor 2 binding protein 2)
- EIF5B (eukaryotic translation initiation factor 5B)
- SESN2 (sestrin 2)
- STRN3 (striatin 3)
- CTNNA2 (catenin alpha 2)
- PDSS2 (decaprenyl diphosphate synthase subunit 2)
- NCOA2 (nuclear receptor coactivator 2)
- RPL23 (ribosomal protein L23)
- RPL35 (ribosomal protein L35)
- GLO1 (glyoxalase I)
- PARD3B (par-3 family cell polarity regulator beta)
- LOXL2 (lysyl oxidase like 2)
- NME2 (NME/NM23 nucleoside diphosphate kinase 2)
- ACVR1 (activin A receptor type 1)
- COX7A2 (cytochrome c oxidase subunit 7A2)
- IRF2BPL (interferon regulatory factor 2 binding protein like)
